Gene set: ML264_A-427
Species: Homo sapiens
Database: Harmonizome dataset Tahoe Therapeutics Tahoe 100M Perturbation Atlas
Description: ML264 perturbation in A-427 cell line (Tahoe Therapeutics)
Set type: drug perturbation
Association: gene-drug perturbation associations by differential expression of gene following drug perturbation
Measurement: gene expression by RNA-seq

Increased expression (100):
- SCD (stearoyl-CoA desaturase)
- HSP90AB1 (heat shock protein 90 alpha family class B member 1)
- ITGB1 (integrin subunit beta 1)
- HNRNPA2B1 (heterogeneous nuclear ribonucleoprotein A2/B1)
- RRM2 (ribonucleotide reductase regulatory subunit M2)
- AREG (amphiregulin)
- JMJD1C (jumonji domain containing 1C)
- EEF1A1 (eukaryotic translation elongation factor 1 alpha 1)
- RAB7A (RAB7A, member RAS oncogene family)
- TPT1 (tumor protein, translationally-controlled 1)
- INTS6 (integrator complex subunit 6)
- RPS12 (ribosomal protein S12)
- RTN4 (reticulon 4)
- HSP90AA1 (heat shock protein 90 alpha family class A member 1)
- HSP90B1 (heat shock protein 90 beta family member 1)
- TPM3 (tropomyosin 3)
- SEMA3C (semaphorin 3C)
- GAPDH (glyceraldehyde-3-phosphate dehydrogenase)
- VMP1 (vacuole membrane protein 1)
- TMEM41B (transmembrane protein 41B)
- WWOX (WW domain containing oxidoreductase)
- ADIPOR2 (adiponectin receptor 2)
- DENND5A (DENN domain containing 5A)
- PCBP2 (poly(rC) binding protein 2)
- ASPH (aspartate beta-hydroxylase)
- ERO1A (endoplasmic reticulum oxidoreductase 1 alpha)
- PPP6R3 (protein phosphatase 6 regulatory subunit 3)
- APLP2 (amyloid beta precursor like protein 2)
- HIVEP2 (HIVEP zinc finger 2)
- YAP1 (Yes1 associated transcriptional regulator)
- HUWE1 (HECT, UBA and WWE domain containing E3 ubiquitin protein ligase 1)
- PITPNC1 (phosphatidylinositol transfer protein cytoplasmic 1)
- BRD2 (bromodomain containing 2)
- HSPA8 (heat shock protein family A (Hsp70) member 8)
- HNRNPA1 (heterogeneous nuclear ribonucleoprotein A1)
- EIF4G2 (eukaryotic translation initiation factor 4 gamma 2)
- RPS2 (ribosomal protein S2)
- ZSWIM6 (zinc finger SWIM-type containing 6)
- ANXA1 (annexin A1)
- RPS6 (ribosomal protein S6)
- ERC1 (ELKS/RAB6-interacting/CAST family member 1)
- EIF1 (eukaryotic translation initiation factor 1)
- HSPA9 (heat shock protein family A (Hsp70) member 9)
- FXR1 (FMR1 autosomal homolog 1)
- DCBLD2 (discoidin, CUB and LCCL domain containing 2)
- ARRDC3 (arrestin domain containing 3)
- LRRC23 (leucine rich repeat containing 23)
- YBX1 (Y-box binding protein 1)
- IPO7 (importin 7)
- EIF4A2 (eukaryotic translation initiation factor 4A2)
- DNAJA1 (DnaJ heat shock protein family (Hsp40) member A1)
- CSNK1A1 (casein kinase 1 alpha 1)
- RPS8 (ribosomal protein S8)
- IGF2BP3 (insulin like growth factor 2 mRNA binding protein 3)
- ANKRD17 (ankyrin repeat domain 17)
- PIK3R3 (phosphoinositide-3-kinase regulatory subunit 3)
- USP9X (ubiquitin specific peptidase 9 X-linked)
- MBD5 (methyl-CpG binding domain protein 5)
- POLR2A (RNA polymerase II subunit A)
- MCL1 (MCL1 apoptosis regulator, BCL2 family member)
- EEF1G (eukaryotic translation elongation factor 1 gamma)
- PPP1R15A (protein phosphatase 1 regulatory subunit 15A)
- HLA-A (major histocompatibility complex, class I, A)
- PHC3 (polyhomeotic homolog 3)
- GOLGB1 (golgin B1)
- LRMDA (leucine rich melanocyte differentiation associated)
- POLA1 (DNA polymerase alpha 1, catalytic subunit)
- ATP11A (ATPase phospholipid transporting 11A)
- TRA2B (transformer 2 beta homolog)
- DNAJC5 (DnaJ heat shock protein family (Hsp40) member C5)
- UBR4 (ubiquitin protein ligase E3 component n-recognin 4)
- PHLDA1 (pleckstrin homology like domain family A member 1)
- CPOX (coproporphyrinogen oxidase)
- LOC102724023 (glutamine amidotransferase class 1 domain containing 3B)
- SQSTM1 (sequestosome 1)
- RCOR1 (REST corepressor 1)
- USP53 (ubiquitin specific peptidase 53)
- PRDX1 (peroxiredoxin 1)
- NFE2L1 (NFE2 like bZIP transcription factor 1)
- PCDH9 (protocadherin 9)
- MAGEA4 (MAGE family member A4)
- INTS4 (integrator complex subunit 4)
- MYL6 (myosin light chain 6)
- P4HA1 (prolyl 4-hydroxylase subunit alpha 1)
- HSPA4 (heat shock protein family A (Hsp70) member 4)
- SETX (senataxin)
- SFPQ (splicing factor proline and glutamine rich)
- ACTG1 (actin gamma 1)
- ARIH1 (ariadne RBR E3 ubiquitin protein ligase 1)
- HSPH1 (heat shock protein family H (Hsp110) member 1)
- CALR (calreticulin)
- HOMER1 (homer scaffold protein 1)
- PABPC1 (poly(A) binding protein cytoplasmic 1)
- GANAB (glucosidase II alpha subunit)
- FTH1 (ferritin heavy chain 1)
- MAP1LC3B (microtubule associated protein 1 light chain 3 beta)
- DIP2B (DIP2 acetate--CoA ligase B (putative))
- ASXL1 (ASXL transcriptional regulator 1)
- WAC (WW domain containing adaptor with coiled-coil)
- PSMD14 (proteasome 26S subunit, non-ATPase 14)

Decreased expression (100):
- TMSB10 (thymosin beta 10)
- ERBB4 (erb-b2 receptor tyrosine kinase 4)
- MMP12 (matrix metallopeptidase 12)
- SEMA3A (semaphorin 3A)
- CLDN1 (claudin 1)
- NR5A2 (nuclear receptor subfamily 5 group A member 2)
- DPYD (dihydropyrimidine dehydrogenase)
- RASAL2 (RAS protein activator like 2)
- PCDH7 (protocadherin 7)
- ALDH1A1 (aldehyde dehydrogenase 1 family member A1)
- ZNF804A (zinc finger protein 804A)
- CELF2 (CUGBP Elav-like family member 2)
- LMO7 (LIM domain 7)
- CARD16 (caspase recruitment domain family member 16)
- ZBTB20 (zinc finger and BTB domain containing 20)
- SYT1 (synaptotagmin 1)
- DLC1 (DLC1 Rho GTPase activating protein)
- DST (dystonin)
- SLC38A2 (solute carrier family 38 member 2)
- MYL12B (myosin light chain 12B)
- ANKRD28 (ankyrin repeat domain 28)
- LRRTM4 (leucine rich repeat transmembrane neuronal 4)
- SNCA (synuclein alpha)
- EHBP1 (EH domain binding protein 1)
- TMEM131 (transmembrane protein 131)
- STARD4 (StAR related lipid transfer domain containing 4)
- IFIH1 (interferon induced with helicase C domain 1)
- SMURF2 (SMAD specific E3 ubiquitin protein ligase 2)
- ITGBL1 (integrin subunit beta like 1)
- NEBL (nebulette)
- MDM2 (MDM2 proto-oncogene)
- H1-0 (H1.0 linker histone)
- ROBO2 (roundabout guidance receptor 2)
- EGFR (epidermal growth factor receptor)
- BIRC6 (baculoviral IAP repeat containing 6)
- SRGAP1 (SLIT-ROBO Rho GTPase activating protein 1)
- MAP4 (microtubule associated protein 4)
- AHNAK (AHNAK nucleoprotein)
- ADGRG6 (adhesion G protein-coupled receptor G6)
- MAP1B (microtubule associated protein 1B)
- RAD21 (RAD21 cohesin complex component)
- CDK6 (cyclin dependent kinase 6)
- CXADR (CXADR cell adhesion molecule)
- DTNA (dystrobrevin alpha)
- LARS1 (leucyl-tRNA synthetase 1)
- GARS1 (glycyl-tRNA synthetase 1)
- SLC25A36 (solute carrier family 25 member 36)
- RBMS3 (RNA binding motif single stranded interacting protein 3)
- CCT4 (chaperonin containing TCP1 subunit 4)
- TENM3 (teneurin transmembrane protein 3)
- NCOR1 (nuclear receptor corepressor 1)
- HMGA1 (high mobility group AT-hook 1)
- HSPA5 (heat shock protein family A (Hsp70) member 5)
- TMEM123 (transmembrane protein 123)
- THOC2 (THO complex subunit 2)
- TSPAN5 (tetraspanin 5)
- FSTL5 (follistatin like 5)
- RABGAP1L (RAB GTPase activating protein 1 like)
- KIF5B (kinesin family member 5B)
- U2SURP (U2 snRNP associated SURP domain containing)
- MGAT4C (MGAT4 family member C)
- NUCKS1 (nuclear casein kinase and cyclin dependent kinase substrate 1)
- LARP1 (La ribonucleoprotein 1, translational regulator)
- SBF2 (SET binding factor 2)
- TNFRSF10B (TNF receptor superfamily member 10b)
- PFN1 (profilin 1)
- TANC2 (tetratricopeptide repeat, ankyrin repeat and coiled-coil containing 2)
- RAP1GDS1 (Rap1 GTPase-GDP dissociation stimulator 1)
- CENPF (centromere protein F)
- RIMS2 (regulating synaptic membrane exocytosis 2)
- NF1 (neurofibromin 1)
- RNF13 (ring finger protein 13)
- HSPB1 (heat shock protein family B (small) member 1)
- TOP2A (DNA topoisomerase II alpha)
- NSD1 (nuclear receptor binding SET domain protein 1)
- PATJ (PATJ crumbs cell polarity complex component)
- CHD9 (chromodomain helicase DNA binding protein 9)
- ARL6IP1 (ARL6 interacting reticulophagy regulator 1)
- RPS24 (ribosomal protein S24)
- OLR1 (oxidized low density lipoprotein receptor 1)
- TPD52 (tumor protein D52)
- CMIP (c-Maf inducing protein)
- AIG1 (androgen induced 1)
- VTI1A (vesicle transport through interaction with t-SNAREs 1A)
- ECT2 (epithelial cell transforming 2)
- CBX3 (chromobox 3)
- WDR43 (WD repeat domain 43)
- XPO1 (exportin 1)
- CNRIP1 (cannabinoid receptor interacting protein 1)
- DENND5B (DENN domain containing 5B)
- NRG1 (neuregulin 1)
- OXR1 (oxidation resistance 1)
- KHDRBS1 (KH RNA binding domain containing, signal transduction associated 1)
- NEK7 (NIMA related kinase 7)
- PDE4D (phosphodiesterase 4D)
- RAI14 (retinoic acid induced 14)
- NHSL1 (NHS like 1)
- IPMK (inositol polyphosphate multikinase)
- SPIDR (scaffold protein involved in DNA repair)
- ELP4 (elongator acetyltransferase complex subunit 4)
